Organism: Homo sapiens
Source: Enrichr library LINCS L1000 Chem Pert
Set type: genes differentially expressed after treatment with a drug or compound
Resource: https://clue.io/

Up-regulated or higher (69):
DDB2, TNFRSF10B, NIBAN1, TRIAP1, POSTN, MALT1, FKBP11, SPATS2L, ODC1, STAT1, YBX3, POLR1D, ID1, BAX, H2BC12, TYMP, CHERP, CXCL9, RNF6, KRT14, DYRK3, PMAIP1, EPAS1, TCL1A, PHGDH,
CYBRD1, TNFAIP3, SLC7A5, TRIM22, TOB1, H1-2, RPS27L, FDXR, SLC7A11, TIGAR, KRT81, CDKN1A, HOXB2, HOXB6, CA2, FOSL1, KRT18, H2BC10, H2AC6, PTP4A1, CBS, SESN1, ATF3, AZGP1, MMP9,
HLA-DQB1, FAS, MAGEA6, ZMAT3, H2BC5, H2BC9, GADD45A, H2BC6, IER5, KRT17, HBEGF, ASNS, H2BC12L, H2BC7, GAL, PDE4DIP, YARS1, GDF15, TMT1A

Down-regulated or lower (89):
- ACKR3 (atypical chemokine receptor 3)
- ADGRG1 (adhesion G protein-coupled receptor G1)
- AK4 (adenylate kinase 4)
- AKR1C3 (aldo-keto reductase family 1 member C3)
- ANK2 (ankyrin 2)
- BNIP3 (BCL2 interacting protein 3)
- BNIP3L (BCL2 interacting protein 3 like)
- CAP2 (cyclase associated actin cytoskeleton regulatory protein 2)
- CBR3 (carbonyl reductase 3)
- CCNE2 (cyclin E2)
- CDH11 (cadherin 11)
- CDK19 (cyclin dependent kinase 19)
- CFLAR (CASP8 and FADD like apoptosis regulator)
- CLU (clusterin)
- CNDP2 (carnosine dipeptidase 2)
- COCH (cochlin)
- COL1A2 (collagen type I alpha 2 chain)
- COLEC12 (collectin subfamily member 12)
- CRYAB (crystallin alpha B)
- DACH1 (dachshund family transcription factor 1)
- DAPK1 (death associated protein kinase 1)
- DERA (deoxyribose-phosphate aldolase)
- DPYSL2 (dihydropyrimidinase like 2)
- DPYSL3 (dihydropyrimidinase like 3)
- EFEMP1 (EGF-like fibulin extracellular matrix protein 1)
- EFHD1 (EF-hand domain family member D1)
- EPHA3 (EPH receptor A3)
- EVL (Enah/Vasp-like)
- F2RL1 (F2R like trypsin receptor 1)
- FDFT1 (farnesyl-diphosphate farnesyltransferase 1)
- FUT8 (fucosyltransferase 8)
- FZD7 (frizzled class receptor 7)
- GATA6 (GATA binding protein 6)
- GULP1 (GULP PTB domain containing engulfment adaptor 1)
- HGF (hepatocyte growth factor)
- HILPDA (hypoxia inducible lipid droplet associated)
- HMGCS1 (3-hydroxy-3-methylglutaryl-CoA synthase 1)
- HOXA10 (homeobox A10)
- ID4 (inhibitor of DNA binding 4)
- IGFBP5 (insulin like growth factor binding protein 5)
- IL1R1 (interleukin 1 receptor type 1)
- IMPA2 (inositol monophosphatase 2)
- INSIG1 (insulin induced gene 1)
- LPIN1 (lipin 1)
- MAMLD1 (mastermind like domain containing 1)
- MAN1A1 (mannosidase alpha class 1A member 1)
- MAOB (monoamine oxidase B)
- MATN2 (matrilin 2)
- MGP (matrix Gla protein)
- NEDD9 (neural precursor cell expressed, developmentally down-regulated 9)
- NLGN4X (neuroligin 4 X-linked)
- PCP4 (Purkinje cell protein 4)
- PDGFRA (platelet derived growth factor receptor alpha)
- PENK (proenkephalin)
- PGK1 (phosphoglycerate kinase 1)
- PGM1 (phosphoglucomutase 1)
- PKIA (cAMP-dependent protein kinase inhibitor alpha)
- PKP4 (plakophilin 4)
- PLA2G2A (phospholipase A2 group IIA)
- PLCB1 (phospholipase C beta 1)
- PLP1 (proteolipid protein 1)
- PNMA2 (PNMA family member 2)
- PRKD1 (protein kinase D1)
- PRUNE2 (prune homolog 2 with BCH domain)
- PTN (pleiotrophin)
- REEP1 (receptor accessory protein 1)
- RGS5 (regulator of G protein signaling 5)
- RHOB (ras homolog family member B)
- SCD (stearoyl-CoA desaturase)
- SLC14A1 (solute carrier family 14 member 1 (Kidd blood group))
- SLC1A1 (solute carrier family 1 member 1)
- SLC24A3 (solute carrier family 24 member 3)
- SLC2A5 (solute carrier family 2 member 5)
- SLC3A1 (solute carrier family 3 member 1)
- SLIT2 (slit guidance ligand 2)
- SNX7 (sorting nexin 7)
- SPAG4 (sperm associated antigen 4)
- SPOCK1 (SPARC (osteonectin), cwcv and kazal like domains proteoglycan 1)
- SQLE (squalene epoxidase)
- STON1 (stonin 1)
- SV2C (synaptic vesicle glycoprotein 2C)
- TACSTD2 (tumor associated calcium signal transducer 2)
- TFPI (tissue factor pathway inhibitor)
- TLCD3A (TLC domain containing 3A)
- TTC39A (tetratricopeptide repeat domain 39A)
- VCAM1 (vascular cell adhesion molecule 1)
- VPS28 (VPS28 subunit of ESCRT-I)
- WLS (Wnt ligand secretion mediator)
- WNT5A (Wnt family member 5A)

Gene set: LJP008 HA1E 24H-MK-1775-3.33
